Organism: Homo sapiens
Source: Harmonizome dataset CMAP Signatures of Differentially Expressed Genes for Small Molecules
Set type: small molecule perturbation
Association: gene-small molecule associations by differential expression of gene following small molecule perturbation
Measurement: gene expression by microarray

Increased expression (97):
- ABCA2 (ATP binding cassette subfamily A member 2)
- ABCA3 (ATP binding cassette subfamily A member 3)
- ACRV1 (acrosomal vesicle protein 1)
- ADCK2 (aarF domain containing kinase 2)
- ALAD (aminolevulinate dehydratase)
- ALDH3A1 (aldehyde dehydrogenase 3 family member A1)
- AMACR (alpha-methylacyl-CoA racemase)
- ARHGEF10L (Rho guanine nucleotide exchange factor 10 like)
- ARID3B (AT-rich interaction domain 3B)
- ASAP3 (ArfGAP with SH3 domain, ankyrin repeat and PH domain 3)
- ATP6V0A2 (ATPase H+ transporting V0 subunit a2)
- BGLAP (bone gamma-carboxyglutamate protein)
- BTC (betacellulin)
- CABIN1 (calcineurin binding protein 1)
- CASP1 (caspase 1)
- CBX4 (chromobox 4)
- CDHR2 (cadherin related family member 2)
- CGREF1 (cell growth regulator with EF-hand domain 1)
- CLDN11 (claudin 11)
- CRY2 (cryptochrome circadian regulator 2)
- CSF1 (colony stimulating factor 1)
- CTNND2 (catenin delta 2)
- CUL7 (cullin 7)
- DOCK5 (dedicator of cytokinesis 5)
- DOCK6 (dedicator of cytokinesis 6)
- DOHH (deoxyhypusine hydroxylase)
- DOK5 (docking protein 5)
- DPF3 (double PHD fingers 3)
- DUSP1 (dual specificity phosphatase 1)
- E2F1 (E2F transcription factor 1)
- EDNRB (endothelin receptor type B)
- EFNA3 (ephrin A3)
- EFS (embryonal Fyn-associated substrate)
- EIF2S2 (eukaryotic translation initiation factor 2 subunit beta)
- ELP1 (elongator acetyltransferase complex subunit 1)
- EMP1 (epithelial membrane protein 1)
- FAM120C (family with sequence similarity 120 member C)
- GLRX3 (glutaredoxin 3)
- GPR135 (G protein-coupled receptor 135)
- GREM2 (gremlin 2, DAN family BMP antagonist)
- GRIK5 (glutamate ionotropic receptor kainate type subunit 5)
- HNF1B (HNF1 homeobox B)
- HSF2BP (heat shock transcription factor 2 binding protein)
- IFT27 (intraflagellar transport 27)
- IL17RA (interleukin 17 receptor A)
- ITGB8 (integrin subunit beta 8)
- JMJD6 (jumonji domain containing 6, arginine demethylase and lysine hydroxylase)
- KIR2DL3 (killer cell immunoglobulin like receptor, two Ig domains and long cytoplasmic tail 3)
- LMF2 (lipase maturation factor 2)
- LPAR4 (lysophosphatidic acid receptor 4)
- LRRK1 (leucine rich repeat kinase 1)
- ME3 (malic enzyme 3)
- MED16 (mediator complex subunit 16)
- MIIP (migration and invasion inhibitory protein)
- MRTFA (myocardin related transcription factor A)
- NAA80 (N-alpha-acetyltransferase 80, NatH catalytic subunit)
- NAAA (N-acylethanolamine acid amidase)
- NAIP (NLR family apoptosis inhibitory protein)
- NR2F6 (nuclear receptor subfamily 2 group F member 6)
- PHLDB1 (pleckstrin homology like domain family B member 1)
- PIK3IP1 (phosphoinositide-3-kinase interacting protein 1)
- PLEKHB1 (pleckstrin homology domain containing B1)
- PMP2 (peripheral myelin protein 2)
- PRKCE (protein kinase C epsilon)
- PRKG2 (protein kinase cGMP-dependent 2)
- PTPRN2 (protein tyrosine phosphatase receptor type N2)
- R3HDM1 (R3H domain containing 1)
- RDH11 (retinol dehydrogenase 11)
- RHPN1-AS1 (RHPN1 antisense RNA 1)
- RPL5 (ribosomal protein L5)
- RUNX1 (RUNX family transcription factor 1)
- S100A7 (S100 calcium binding protein A7)
- S100A8 (S100 calcium binding protein A8)
- SAPCD1 (suppressor APC domain containing 1)
- SARM1 (sterile alpha and TIR motif containing 1)
- SETD1A (SET domain containing 1A, histone lysine methyltransferase)
- SHROOM2 (shroom family member 2)
- SMURF1 (SMAD specific E3 ubiquitin protein ligase 1)
- SNCA (synuclein alpha)
- SND1-IT1 (SND1 intronic transcript 1)
- TAF6L (TATA-box binding protein associated factor 6 like)
- TFAP2C (transcription factor AP-2 gamma)
- TGFB1 (transforming growth factor beta 1)
- THBS3 (thrombospondin 3)
- THRAP3 (thyroid hormone receptor associated protein 3)
- TJAP1 (tight junction associated protein 1)
- TMEM63A (transmembrane protein 63A)
- TMT1A (thiol methyltransferase 1A)
- TRIL (TLR4 interactor with leucine rich repeats)
- TRIO (trio Rho guanine nucleotide exchange factor)
- TSBP1 (testis expressed basic protein 1)
- TSFM (Ts translation elongation factor, mitochondrial)
- ZC2HC1C (zinc finger C2HC-type containing 1C)
- ZNF141 (zinc finger protein 141)
- ZNF197 (zinc finger protein 197)
- ZNF606 (zinc finger protein 606)
- ZNF783 (zinc finger protein 783)

Decreased expression (99):
- ADPRM (ADP-ribose/CDP-alcohol diphosphatase, manganese dependent)
- AFAP1 (actin filament associated protein 1)
- ALS2CL (ALS2 C-terminal like)
- AP1M2 (adaptor related protein complex 1 subunit mu 2)
- APLP1 (amyloid beta precursor like protein 1)
- ARMC6 (armadillo repeat containing 6)
- ASPSCR1 (ASPSCR1 tether for SLC2A4, UBX domain containing)
- ATP8B2 (ATPase phospholipid transporting 8B2)
- BAG4 (BAG cochaperone 4)
- BAK1 (BCL2 antagonist/killer 1)
- BCL9 (BCL9 transcription coactivator)
- CBX8 (chromobox 8)
- CDH7 (cadherin 7)
- CDK5RAP2 (CDK5 regulatory subunit associated protein 2)
- CDKN2D (cyclin dependent kinase inhibitor 2D)
- CEMIP2 (cell migration inducing hyaluronidase 2)
- CENPO (centromere protein O)
- CLEC10A (C-type lectin domain containing 10A)
- CLUHP3 (CLUH pseudogene 3)
- CRADD (CARD and death domain containing adaptor protein)
- CTSK (cathepsin K)
- CWF19L1 (CWF19 like cell cycle control factor 1)
- CYP27B1 (cytochrome P450 family 27 subfamily B member 1)
- CYTH2 (cytohesin 2)
- DAPP1 (dual adaptor of phosphotyrosine and 3-phosphoinositides 1)
- DHRS11 (dehydrogenase/reductase 11)
- DSN1 (DSN1 component of MIS12 kinetochore complex)
- DTWD1 (DTW motif tRNA-uridine aminocarboxypropyltransferase 1)
- EHHADH (enoyl-CoA hydratase and 3-hydroxyacyl CoA dehydrogenase)
- ELP3 (elongator acetyltransferase complex subunit 3)
- ELP6 (elongator acetyltransferase complex subunit 6)
- EMD (emerin)
- EPN3 (epsin 3)
- ETAA1 (ETAA1 activator of ATR kinase)
- EVPL (envoplakin)
- FAM53B (family with sequence similarity 53 member B)
- FCHO1 (FCH and mu domain containing endocytic adaptor 1)
- FOXA1 (forkhead box A1)
- FUBP3 (far upstream element binding protein 3)
- GABPA (GA binding protein transcription factor subunit alpha)
- GCNT2 (glucosaminyl (N-acetyl) transferase 2 (I blood group))
- GDAP1 (ganglioside induced differentiation associated protein 1)
- GPD2 (glycerol-3-phosphate dehydrogenase 2)
- GTF3C5 (general transcription factor IIIC subunit 5)
- GTPBP2 (GTP binding protein 2)
- GUF1 (GTP binding elongation factor GUF1)
- H2AC17 (H2A clustered histone 17)
- IKZF5 (IKAROS family zinc finger 5)
- LDAF1 (lipid droplet assembly factor 1)
- LGR4 (leucine rich repeat containing G protein-coupled receptor 4)
- LHX6 (LIM homeobox 6)
- LOC202181
- LPAR3 (lysophosphatidic acid receptor 3)
- LRIG2 (leucine rich repeats and immunoglobulin like domains 2)
- MINPP1 (multiple inositol-polyphosphate phosphatase 1)
- MRPL46 (mitochondrial ribosomal protein L46)
- MUM1
- NMB (neuromedin B)
- NR1H3 (nuclear receptor subfamily 1 group H member 3)
- NUDT6 (nudix hydrolase 6)
- NUPR1 (nuclear protein 1, transcriptional regulator)
- PAQR4 (progestin and adipoQ receptor family member 4)
- PECR (peroxisomal trans-2-enoyl-CoA reductase)
- PHLDA3 (pleckstrin homology like domain family A member 3)
- PID1 (phosphotyrosine interaction domain containing 1)
- PLCD1 (phospholipase C delta 1)
- PPIP5K1 (diphosphoinositol pentakisphosphate kinase 1)
- RELB (RELB proto-oncogene, NF-kB subunit)
- RHBDF2 (rhomboid 5 homolog 2)
- RNF31 (ring finger protein 31)
- SCARA3 (scavenger receptor class A member 3)
- SETD6 (SET domain containing 6, protein lysine methyltransferase)
- SH3GL2 (SH3 domain containing GRB2 like 2, endophilin A1)
- SLC29A2 (solute carrier family 29 member 2)
- SLC2A10 (solute carrier family 2 member 10)
- SLC39A7 (solute carrier family 39 member 7)
- SLC3A1 (solute carrier family 3 member 1)
- SMPDL3A (sphingomyelin phosphodiesterase acid like 3A)
- SNTA1 (syntrophin alpha 1)
- SNX10 (sorting nexin 10)
- SP140L (SP140 like nuclear body protein)
- TAB1 (TGF-beta activated kinase 1 (MAP3K7) binding protein 1)
- TEDC2 (tubulin epsilon and delta complex 2)
- TMEM209 (transmembrane protein 209)
- TMEM38B (transmembrane protein 38B)
- TMEM80 (transmembrane protein 80)
- TMEM8B (transmembrane protein 8B)
- TNFRSF14 (TNF receptor superfamily member 14)
- TRIM9 (tripartite motif containing 9)
- TRMT2A (tRNA methyltransferase 2A)
- TWF2 (twinfilin actin binding protein 2)
- UBTD1 (ubiquitin domain containing 1)
- UNC119 (unc-119 lipid binding chaperone)
- USP5 (ubiquitin specific peptidase 5)
- WDR18 (WD repeat domain 18)
- ZNF34 (zinc finger protein 34)
- ZNF552 (zinc finger protein 552)
- ZNF671 (zinc finger protein 671)
- ZNF816 (zinc finger protein 816)

Gene list: pentolonium-7375
